CPC017 HT29 6H-homoharringtonine-10.0
Homo sapiens, Enrichr library LINCS L1000 Chem Pert

Set type: genes differentially expressed after treatment with a drug or compound
Resource: https://clue.io/

Up-regulated or higher (239):
AASS, ABCA5, ABO, ABRAXAS2, ACSBG2, ADAM15, ADAM17, ADCYAP1, ADRA2A, AK2, AMDHD2, ANGPTL2, ANKRD10, ANKRD6, ANXA4, AOC4P, AP2S1, APC, APEH, APOE, APOO, ARHGAP33, ARHGAP35, ARHGEF3, ARID1A,
ARID5B, ART1, ASIC2, ASXL1, ATAD3A, ATP11A, ATP13A3, ATP1A1, ATP2A3, ATP2B1, ATPAF2, AURKA, B9D2, BAHCC1, BAP1, BCL7C, BCLAF1, BECN1, BIRC5, BMP15, BRS3, BTK, BTN2A2, C11orf71, C1orf116,
C1QA, C1QB, CA14, CA4, CACNA1B, CACNG4, CALM3, CALU, CAPN10, CARMIL1, CCDC59, CCL25, CCND2, CCR9, CD44, CD99, CDADC1, CDKN1C, CENPF, CEP104, CEP131, CEP85, CFH, CHD1L, CHD8,
CHI3L1, CIAO3, CKB, CLDN7, CLN8, CNIH3, COPZ2, CPS1, CPS1-IT1, CRABP1, CRAT, CREB1, CRHR1, CSNK2A1, CSTF2T, CTBP1, CXCR4, CYLD, CYP46A1, CYTH1, DAG1, DCLRE1C, DCTD, DDX28, DGCR11,
DICER1, DKK3, DNAAF2, DPM2, DPYD, DR1, DSC3, DSG2, DTNA, DUSP5, DYRK2, DYSF, ECH1, EDEM3, EDNRB, EGFR, EHD2, EI24, ELF5, EN1, EPHA3, EVI5, FAM149B1, FAM153A, FAM174C,
FBL, FDFT1, FGF5, FLOT1, FOXC2, FOXF1, FRY, FUT3, FZD8, G0S2, GALNS, GARRE1, GCAT, GCFC2, GIN1, GINS2, GLP2R, GLRX3, GP5, GPR107, GUCA1A, GULP1, GYPA, GZMA, H2BC4,
HAVCR1, HAX1, HBB, HCFC2, HCG4B, HDAC6, HDC, HFE, HIC2, HLA-C, HLF, HNF4G, HNRNPA3, HOMER2, HOXD1, HPRT1, HSP90B1, IL13RA1, INKA2, ITGB1, ITGB5, ITPR1, IVNS1ABP, JPT2, JUN,
KCNF1, KIF5C, KLHL21, LAP3, LOC57399, MAP3K7, MPC2, NABP1, NALF1, NFIB, NOS3, NOX4, NPTN, ODR4, OGFOD3, OR10H2, P4HA2, PCGF2, PCM1, PHGDH, PHKB, PKP3, PNP, POLR1C, PPIL2,
PPP1CC, PPP6C, PRCP, PRKAR1B, PSMA2, PTPRF, PWP1, RAB3GAP2, RAC2, RAD50, RASA1, RASL12, RBM10, REG1CP, RHOV, RNF167, SH3BP5, SLC35A1, SMC1A, SMIM8, SORBS3, SOWAHC, SPAG7, SPEN, SSBP2,
SYK, SZRD1, TAF1A, TAF7L, TCERG1, TLCD3A, TP53BP1, TRIO, UTP14A, VAPB, VWA7, XPNPEP2, XPO7, ZNF586

Down-regulated or lower (144):
GNPTAB GNPAT CDC14A ZSCAN18 EMILIN1 TNFAIP8 ADGRE5 TP53 CYP7B1 APRT KRT31 COPS8 HUS1 NEU2 CEP135 COPS7B NAV2 ZNF783 DNM2 GTF2IRD1 TGM1 CNTNAP1 CHD3 COBLL1 CRY2
CRYBB1 BCKDHB NGRN ADSS2 OXSM AKAP13 PPP2R5D COPB2 CASP7 FOXM1 IFT122 PYCR3 EZR ZNHIT6 ELF4 AJAP1 ING1 DNAJC7 BMAL1 IGHM CTSD CAD H2BC8 FH ATP2A3
SYNRG ANXA9 CHRNG HBS1L PCNX4 ADCY9 CHRNA5 GTF3A NR4A3 IQSEC3 HLTF ZMYM6 KANSL1L ARL6IP4 GRID2 C2orf68 ZNF669 ZNHIT2 WHRN ADAP1 TP53AIP1 GNL3L ATG4A HOXD10 ZNF821
EIF1 EFNA4 IL6 HIGD1A DNAJB1 CASP3 BDH1 SBSPON YRDC TPD52L2 ZSCAN2 ASCL1 MVB12B HRH4 GPR161 CALHM2 NUDT18 ALDOA CPOX VCAN AAGAB BICD2 ATF7IP LONP2 BMP1
EIF1AX INF2 ACOT7 DCAF6 GNG11 CRISP3 CLEC1B PLEKHM1 PAH AFF1 ABCE1 P2RY2 CYP2E1 CTSE ZNF148 KAZN ESPN CSF2RA DOCK6 SPINK2 XIST ZNF287 DKC1 CDK16 PTK2
GMFB HMGN5 CRK STAT5B FKBP1A HMBS MACF1 SMNDC1 RPL39L ALDOB CROCC TSPAN4 OGT ACTL7A CRYZ DSP PSMD10 FAM174B ELK4
